Gene list: BRD-A18328003_GDC-0980_PC3_24_h_1.11_um
Species: Homo sapiens
Database: Harmonizome dataset LINCS L1000 CMAP Signatures of Differentially Expressed Genes for Small Molecules
Set type: small molecule perturbation
Association: gene-small molecule associations by differential expression of gene following small molecule perturbation
Measurement: gene expression by L1000 assay

Increased expression (96):
- STON1 (stonin 1)
- MAOA (monoamine oxidase A)
- SLC35E2B (solute carrier family 35 member E2B)
- FOXO4 (forkhead box O4)
- NET1 (neuroepithelial cell transforming 1)
- DEPP1 (DEPP autophagy regulator 1)
- NEAT1 (nuclear paraspeckle assembly transcript 1)
- GSN (gelsolin)
- RTN2 (reticulon 2)
- SSPN (sarcospan)
- PYCARD (PYD and CARD domain containing)
- MEF2C (myocyte enhancer factor 2C)
- 1060P11.3
- SYT1 (synaptotagmin 1)
- S100P (S100 calcium binding protein P)
- CDIPT (CDP-diacylglycerol--inositol 3-phosphatidyltransferase)
- KRT18 (keratin 18)
- CD40 (CD40 molecule)
- SRGN (serglycin)
- H1-2 (H1.2 linker histone, cluster member)
- SELENOP (selenoprotein P)
- TFF1 (trefoil factor 1)
- CLIC5 (CLIC family member 5)
- H2BC5 (H2B clustered histone 5)
- ANG (angiogenin)
- CCNG2 (cyclin G2)
- CDKN1B (cyclin dependent kinase inhibitor 1B)
- HBP1 (HMG-box transcription factor 1)
- DUSP4 (dual specificity phosphatase 4)
- TGFBR2 (transforming growth factor beta receptor 2)
- CCN2 (cellular communication network factor 2)
- BASP1 (brain abundant membrane attached signal protein 1)
- ORAI3 (ORAI calcium release-activated calcium modulator 3)
- MAFF (MAF bZIP transcription factor F)
- IRS2 (insulin receptor substrate 2)
- N4BP2L1 (NEDD4 binding protein 2 like 1)
- SPINT2 (serine peptidase inhibitor, Kunitz type 2)
- PAPSS2 (3'-phosphoadenosine 5'-phosphosulfate synthase 2)
- CTDSP2 (CTD small phosphatase 2)
- CRIM1 (cysteine rich transmembrane BMP regulator 1)
- APOD (apolipoprotein D)
- GPATCH8 (G-patch domain containing 8)
- RNASE4 (ribonuclease A family member 4)
- PDCD4 (programmed cell death 4)
- CFB (complement factor B)
- GREB1 (growth regulating estrogen receptor binding 1)
- ANXA4 (annexin A4)
- ST6GALNAC2 (ST6 N-acetylgalactosaminide alpha-2,6-sialyltransferase 2)
- RAMP1 (receptor activity modifying protein 1)
- LGALS8 (galectin 8)
- ATG14 (autophagy related 14)
- YPEL5 (yippee like 5)
- CEACAM6 (CEA cell adhesion molecule 6)
- H2AC6 (H2A clustered histone 6)
- INSR (insulin receptor)
- IDS (iduronate 2-sulfatase)
- TNFRSF21 (TNF receptor superfamily member 21)
- GPNMB (glycoprotein nmb)
- TIMP3 (TIMP metallopeptidase inhibitor 3)
- CEACAM5 (CEA cell adhesion molecule 5)
- KRT8 (keratin 8)
- NT5E (5'-nucleotidase ecto)
- BEX3 (brain expressed X-linked 3)
- H2BC21 (H2B clustered histone 21)
- EAPP (E2F associated phosphoprotein)
- IGBP1 (immunoglobulin binding protein 1)
- FABP4 (fatty acid binding protein 4)
- PDK4 (pyruvate dehydrogenase kinase 4)
- PTPRE (protein tyrosine phosphatase receptor type E)
- BEX4 (brain expressed X-linked 4)
- HLA-DPA1 (major histocompatibility complex, class II, DP alpha 1)
- TPP1 (tripeptidyl peptidase 1)
- IGFBP7 (insulin like growth factor binding protein 7)
- ITIH5 (inter-alpha-trypsin inhibitor heavy chain 5)
- PAN2 (poly(A) specific ribonuclease subunit PAN2)
- CHRDL1 (chordin like 1)
- BHLHE41 (basic helix-loop-helix family member e41)
- TM4SF1 (transmembrane 4 L six family member 1)
- ZBTB16 (zinc finger and BTB domain containing 16)
- PRSS23 (serine protease 23)
- IKBKB (inhibitor of nuclear factor kappa B kinase subunit beta)
- CD55 (CD55 molecule (Cromer blood group))
- LXN (latexin)
- PRUNE2 (prune homolog 2 with BCH domain)
- BEX1 (brain expressed X-linked 1)
- CXCL12 (C-X-C motif chemokine ligand 12)
- OGT (O-linked N-acetylglucosamine (GlcNAc) transferase)
- MUC16 (mucin 16, cell surface associated)
- HSD17B11 (hydroxysteroid 17-beta dehydrogenase 11)
- TXNIP (thioredoxin interacting protein)
- DUSP6 (dual specificity phosphatase 6)
- HLA-E (major histocompatibility complex, class I, E)
- DST (dystonin)
- GLS (glutaminase)
- CP (ceruloplasmin)
- ALCAM (activated leukocyte cell adhesion molecule)

Decreased expression (63):
- DBF4 (DBF4-CDC7 kinase regulatory subunit)
- MCM3 (minichromosome maintenance complex component 3)
- PAICS (phosphoribosylaminoimidazole carboxylase and phosphoribosylaminoimidazolesuccinocarboxamide synthase)
- TYMS (thymidylate synthetase)
- RAD51C (RAD51 paralog C)
- TMPO (thymopoietin)
- CA12 (carbonic anhydrase 12)
- GAL (galanin and GMAP prepropeptide)
- MRTO4 (MRT4 homolog, ribosome maturation factor)
- ABCC5 (ATP binding cassette subfamily C member 5)
- SACS (sacsin molecular chaperone)
- GINS2 (GINS complex subunit 2)
- GTF3A (general transcription factor IIIA)
- BNIP3 (BCL2 interacting protein 3)
- RHOB (ras homolog family member B)
- MCM6 (minichromosome maintenance complex component 6)
- TMEM158 (transmembrane protein 158)
- ENO1 (enolase 1)
- EIF5A (eukaryotic translation initiation factor 5A)
- TUBG1 (tubulin gamma 1)
- ZNF107 (zinc finger protein 107)
- MCM10 (minichromosome maintenance 10 replication initiation factor)
- LMNB1 (lamin B1)
- MCM4 (minichromosome maintenance complex component 4)
- DTL (denticleless E3 ubiquitin protein ligase adapter)
- SFN (stratifin)
- PPIF (peptidylprolyl isomerase F)
- PI3 (peptidase inhibitor 3)
- RRAGD (Ras related GTP binding D)
- FKBP14 (FKBP prolyl isomerase 14)
- NOP56 (NOP56 ribonucleoprotein)
- ANP32E (acidic nuclear phosphoprotein 32 family member E)
- CDC25A (cell division cycle 25A)
- FGFR3 (fibroblast growth factor receptor 3)
- KRT10 (keratin 10)
- S100A2 (S100 calcium binding protein A2)
- IL13RA2 (interleukin 13 receptor subunit alpha 2)
- FEN1 (flap structure-specific endonuclease 1)
- JCHAIN (joining chain of multimeric IgA and IgM)
- BHLHE40 (basic helix-loop-helix family member e40)
- RFC2 (replication factor C subunit 2)
- MYBL2 (MYB proto-oncogene like 2)
- CCDC86 (coiled-coil domain containing 86)
- MCM5 (minichromosome maintenance complex component 5)
- LTF (lactotransferrin)
- SRM (spermidine synthase)
- CCNE2 (cyclin E2)
- HSPA14 (heat shock protein family A (Hsp70) member 14)
- TIPIN (TIMELESS interacting protein)
- DDIT4 (DNA damage inducible transcript 4)
- PBK (PDZ binding kinase)
- PCNA (proliferating cell nuclear antigen)
- PLOD2 (procollagen-lysine,2-oxoglutarate 5-dioxygenase 2)
- EBP (EBP cholestenol delta-isomerase)
- AK1 (adenylate kinase 1)
- TRIP13 (thyroid hormone receptor interactor 13)
- CDC6 (cell division cycle 6)
- TAGLN2 (transgelin 2)
- TFRC (transferrin receptor)
- ATAD2 (ATPase family AAA domain containing 2)
- MYBL1 (MYB proto-oncogene like 1)
- BMP2 (bone morphogenetic protein 2)
- SNRPB (small nuclear ribonucleoprotein polypeptides B and B1)
